Gene set: Markers Present In Sncg GABAergic Neurons PMID26727548
Species: Homo sapiens
Database: Enrichr library HDSigDB Human 2021
Study: PMID:26727548
Set type: gene signatures collected for Huntington's disease research
Resource: https://www.hdinhd.org/

Genes (11):
- CYB5R2 (cytochrome b5 reductase 2)
- EDN3 (endothelin 3)
- FAM107A (family with sequence similarity 107 member A)
- FREM1 (FRAS1 related extracellular matrix 1)
- FRMD7 (FERM domain containing 7)
- KRT72 (keratin 72)
- KRT73 (keratin 73)
- PBX3 (PBX homeobox 3)
- SCML4 (Scm polycomb group protein like 4)
- ST6GALNAC5 (ST6 N-acetylgalactosaminide alpha-2,6-sialyltransferase 5)
- TIPE3 (TNF alpha induced protein 8 like 3)
